HOXA7 SHRNA FLHSPC HUMAN GSE76683 RNASEQ DOWN
Homo sapiens, ChEA3 benchmark signatures

Content: genes that go down after a single transcription factor is knocked out, knocked down or overexpressed (GEO study)

Genes (268):
AARS1, ABCC1, ABCE1, ABLIM1, ACACA, ADAR, ADGRG1, AHCYL1, ALDH1A1, ANAPC1, ANGPT1, ANKRD17, ANP32B, AP1G2, APP, ARHGDIB, ARID1B, ATP5F1B, BCAT1, BPTF, BTN3A3, BZW1, BZW2, CAMK2G, CAND1,
CAPNS1, CAPRIN1, CASP2, CAVIN1, CBX5, CCND2, CCNI, CCT3, CCT8, CD164, CD34, CD44, CD93, CDCA7, CDK2AP1, CDK4, CHD4, CLINT1, CPSF3, CSDE1, CUL1, DAXX, DDX17, DHX15, DLK1,
DNAJA1, DNMT1, DNMT3A, DOCK2, DST, ECH1, EEF1A1, EEF1B2, EEF1G, EEF2, EID1, EIF2AK2, EIF2S2, EIF2S3, EIF3C, EIF3E, EIF3L, EIF4A2, EIF4B, ELK3, ELMO1, ENG, ENO1, EPRS1, ERG,
FADS1, FADS2, FAM120A, FAM91A1, FAR2, FBL, FKBP4, FKBP5, FLI1, FLNB, FSCN1, FTL, FUBP1, GAPDH, GARS1, GATAD2B, GIT2, GNAS, GNB1, GNPTAB, GSTM1, GSTP1, GTF2I, GTF2IP4, H1-5,
H2BC7, HACD3, HDLBP, HEATR1, HEMGN, HLA-A, HLA-DPA1, HLA-DPB1, HLA-DRA, HLA-DRB1, HMGA2, HNRNPA1, HNRNPF, HNRNPR, HOXA7, HSP90AB1, HSPA8, HSPD1, HUWE1, IARS1, IDS, IFI16, IFITM3, IL16, IMPDH2,
INPP5D, IQGAP2, ITGA6, JAM3, KAT6B, KIF20A, KLHL7, KMT2A, KPNB1, LAPTM4B, LARP1, LCP2, LDHA, LDHB, LRBA, LRRC37A4P, LTV1, LUC7L3, MACF1, MAP7, MAPRE2, MAT2A, MATR3, MBNL1, MCM3,
MCM4, MCM6, MED28, MSH6, MT-CO1, MTRNR2L8, MYO18A, NACA, NAP1L1, NAV1, NCOA4, NCOA6, NHSL2, NIN, NONO, NPM1, NPRL3, NRAS, NRIP1, NUP188, OGT, PARP1, PDCD6IP, PDPR, PECAM1,
PGD, PIP5K1A, PJA2, PKM, PLCH1, PNISR, PNN, PRDX1, PRKACB, PRKDC, PROM1, PRPF8, PRRC2C, PSIP1, PTEN, R3HDM1, RAB27B, RAB7A, RAC2, RACK1, RBM39, RBM5, RCN1, RNASE1, RNF213,
RNF220, RPL11, RPL12, RPL14, RPL19, RPL29, RPL3, RPL4, RPL5, RPL6, RPL7A, RPL8, RPL9P8, RPLP0, RPS2, RPS4X, RPS6, RPSA, RSL1D1, SCRN1, SELL, SENP6, SEPTIN7, SERPING1, SH3BGRL,
SHMT2, SLC12A2, SLC22A5, SLC25A6, SLC43A3, SPTAN1, SPTBN1, SPTLC2, SRMS, SRRM1, SRRM2, SSH2, SSRP1, ST13, STAB1, STOM, STRBP, SUMO2, SYNGAP1, TAL1, TARDBP, TARS1, TCF12, TIMP1, TPI1,
TRIM28, TUBA1B, TUBB2A, UBA1, UBAP2L, UBR4, UGP2, USP9X, VAV3, VCP, XPO7, XRCC1, YARS1, YBX1, YY1, ZFX, ZNF106, ZNF638
